Cell-essential genes from a targeted transcription factor screen in NOMO-1
Homo sapiens, BioGRID ORCS

this is not a genome-wide screen; the authors screened a targeted transcription factor domain library in AML versus non-AML cells

Cells: NOMO-1 (Acute Myeloid Leukemia Cell Line)
Setup: Timecourse, 12 Doublings
Phenotype: cell proliferation
Library: CRISPRn Targeted Transcription Factor Domain Library (Vakoc, 2018) (CRISPRn, knockout, Cas9)
Format: Pool, negative selection
Genes scored: 1427
Analysis: Log2 Fold Change (L2FC)
Hit criterion: Score.1 (CRISPR Score (CS)) < -1.5
Study: Tarumoto Y (2018), PMID 29526696

Hits (96):
- MYC (MYC proto-oncogene, bHLH transcription factor): CRISPR Score (CS) -8.63
- CEBPA (CCAAT enhancer binding protein alpha): CRISPR Score (CS) -7.19
- CEBPE (CCAAT enhancer binding protein epsilon): CRISPR Score (CS) -7.09
- MYB (MYB proto-oncogene, transcription factor): CRISPR Score (CS) -6.69
- OVOL1 (ovo like transcriptional repressor 1): CRISPR Score (CS) -6.63
- YBX1 (Y-box binding protein 1): CRISPR Score (CS) -6.33
- THAP11 (THAP domain containing 11): CRISPR Score (CS) -6.32
- ZFP64 (ZFP64 zinc finger protein): CRISPR Score (CS) -6.31
- CTCF (CCCTC-binding factor): CRISPR Score (CS) -5.72
- CEBPD (CCAAT enhancer binding protein delta): CRISPR Score (CS) -5.67
- SPI1 (Spi-1 proto-oncogene): CRISPR Score (CS) -5.55
- TTF1 (transcription termination factor 1): CRISPR Score (CS) -5.38
- YY1 (YY1 transcription factor): CRISPR Score (CS) -5.37
- MTF1 (metal regulatory transcription factor 1): CRISPR Score (CS) -5.17
- TOX4 (TOX high mobility group box family member 4): CRISPR Score (CS) -5.1
- THAP1 (THAP domain containing 1): CRISPR Score (CS) -5.02
- SP1 (Sp1 transcription factor): CRISPR Score (CS) -5.01
- NFYA (nuclear transcription factor Y subunit alpha): CRISPR Score (CS) -5
- CBFB (core-binding factor subunit beta): CRISPR Score (CS) -4.91
- MBD2 (methyl-CpG binding domain protein 2): CRISPR Score (CS) -4.26
- ZPR1 (ZPR1 zinc finger): CRISPR Score (CS) -4.18
- SMARCE1 (SWI/SNF related BAF chromatin remodeling complex subunit E1): CRISPR Score (CS) -4.18
- TERF2 (telomeric repeat binding factor 2): CRISPR Score (CS) -4.13
- TFAP4 (transcription factor AP-4): CRISPR Score (CS) -4.09
- ZBTB17 (zinc finger and BTB domain containing 17): CRISPR Score (CS) -3.97
- NFYC (nuclear transcription factor Y subunit gamma): CRISPR Score (CS) -3.95
- THAP12 (THAP domain containing 12): CRISPR Score (CS) -3.95
- ZBTB11 (zinc finger and BTB domain containing 11): CRISPR Score (CS) -3.72
- KDM5C (lysine demethylase 5C): CRISPR Score (CS) -3.66
- RUNX1 (RUNX family transcription factor 1): CRISPR Score (CS) -3.6
- GFI1 (growth factor independent 1 transcriptional repressor): CRISPR Score (CS) -3.57
- ZNF207 (zinc finger protein 207): CRISPR Score (CS) -3.56
- HINFP (histone H4 transcription factor): CRISPR Score (CS) -3.54
- CDC5L (cell division cycle 5 like): CRISPR Score (CS) -3.4
- SRF (serum response factor): CRISPR Score (CS) -3.39
- TFDP1 (transcription factor Dp-1): CRISPR Score (CS) -3.3
- FLI1 (Fli-1 proto-oncogene, ETS transcription factor): CRISPR Score (CS) -3.28
- TERF1 (telomeric repeat binding factor 1): CRISPR Score (CS) -3.2
- ZBTB7A (zinc finger and BTB domain containing 7A): CRISPR Score (CS) -3.16
- NRF1 (nuclear respiratory factor 1): CRISPR Score (CS) -3.13
- UBTF (upstream binding transcription factor): CRISPR Score (CS) -3.12
- ZNF335 (zinc finger protein 335): CRISPR Score (CS) -3.12
- MAX (MYC associated transcriptional regulator X): CRISPR Score (CS) -3.11
- MLXIPL (MLX interacting protein like): CRISPR Score (CS) -3.06
- LYL1 (LYL1 basic helix-loop-helix family member): CRISPR Score (CS) -2.99
- ARID1A (AT-rich interaction domain 1A): CRISPR Score (CS) -2.95
- ZNF143 (zinc finger protein 143): CRISPR Score (CS) -2.86
- GABPA (GA binding protein transcription factor subunit alpha): CRISPR Score (CS) -2.79
- ZZZ3 (zinc finger ZZ-type containing 3): CRISPR Score (CS) -2.77
- MTA2 (metastasis associated 1 family member 2): CRISPR Score (CS) -2.73
- SP3 (Sp3 transcription factor): CRISPR Score (CS) -2.72
- CEBPZ (CCAAT enhancer binding protein zeta): CRISPR Score (CS) -2.7
- DNAJC2 (DnaJ heat shock protein family (Hsp40) member C2): CRISPR Score (CS) -2.64
- ATF4 (activating transcription factor 4): CRISPR Score (CS) -2.61
- ZNF407 (zinc finger protein 407): CRISPR Score (CS) -2.54
- ZNF706 (zinc finger protein 706): CRISPR Score (CS) -2.38
- GMEB1 (glucocorticoid modulatory element binding protein 1): CRISPR Score (CS) -2.35
- ZNF687 (zinc finger protein 687): CRISPR Score (CS) -2.35
- ZBTB34 (zinc finger and BTB domain containing 34): CRISPR Score (CS) -2.34
- MAFG (MAF bZIP transcription factor G): CRISPR Score (CS) -2.3
- GATA2 (GATA binding protein 2): CRISPR Score (CS) -2.29
- DLX5 (distal-less homeobox 5): CRISPR Score (CS) -2.29
- E2F3 (E2F transcription factor 3): CRISPR Score (CS) -2.29
- ID2 (inhibitor of DNA binding 2): CRISPR Score (CS) -2.28
- ZFP91 (ZFP91 zinc finger protein, atypical E3 ubiquitin ligase): CRISPR Score (CS) -2.2
- SUB1 (SUB1 regulator of transcription): CRISPR Score (CS) -2.1
- GTF3A (general transcription factor IIIA): CRISPR Score (CS) -2.09
- ZFX (zinc finger protein X-linked): CRISPR Score (CS) -2.03
- MEF2C (myocyte enhancer factor 2C): CRISPR Score (CS) -2.01
- HMGB1 (high mobility group box 1): CRISPR Score (CS) -2.01
- TADA2B (transcriptional adaptor 2B): CRISPR Score (CS) -1.97
- SNAPC4 (small nuclear RNA activating complex polypeptide 4): CRISPR Score (CS) -1.97
- MYBL2 (MYB proto-oncogene like 2): CRISPR Score (CS) -1.95
- ESRRA (estrogen related receptor alpha): CRISPR Score (CS) -1.94
- KAT7 (lysine acetyltransferase 7): CRISPR Score (CS) -1.93
- TFAM (transcription factor A, mitochondrial): CRISPR Score (CS) -1.93
- IRX1 (iroquois homeobox 1): CRISPR Score (CS) -1.92
- NCOR2 (nuclear receptor corepressor 2): CRISPR Score (CS) -1.92
- ZBTB2 (zinc finger and BTB domain containing 2): CRISPR Score (CS) -1.89
- DLX6 (distal-less homeobox 6): CRISPR Score (CS) -1.88
- POU4F1 (POU class 4 homeobox 1): CRISPR Score (CS) -1.8
- FOXD4L1 (forkhead box D4 like 1): CRISPR Score (CS) -1.79
- MAFA (MAF bZIP transcription factor A): CRISPR Score (CS) -1.78
- KLF13 (KLF transcription factor 13): CRISPR Score (CS) -1.72
- NCOR1 (nuclear receptor corepressor 1): CRISPR Score (CS) -1.69
- SP2 (Sp2 transcription factor): CRISPR Score (CS) -1.69
- NFYB (nuclear transcription factor Y subunit beta): CRISPR Score (CS) -1.68
- SREBF2 (sterol regulatory element binding transcription factor 2): CRISPR Score (CS) -1.65
- FOXD4L6 (forkhead box D4 like 6): CRISPR Score (CS) -1.63
- ELF2 (E74 like ETS transcription factor 2): CRISPR Score (CS) -1.61
- GATAD2B (GATA zinc finger domain containing 2B): CRISPR Score (CS) -1.59
- PRDM15 (PR/SET domain 15): CRISPR Score (CS) -1.57
- ZNF574 (zinc finger protein 574): CRISPR Score (CS) -1.57
- DMTF1 (cyclin D binding myb like transcription factor 1): CRISPR Score (CS) -1.55
- INSM1 (INSM transcriptional repressor 1): CRISPR Score (CS) -1.54
- MEIS1 (Meis homeobox 1): CRISPR Score (CS) -1.54
